Set: Pioglitazone Gentamicin Ototoxicity Affecting GSE158431 3
Species: Mus musculus
Database: Enrichr library RNAseq Automatic GEO Signatures Mouse
Study: GSE158431
Set type: genes differentially expressed between conditions of a GEO RNA-seq study

Up-regulated or higher (249):
1700066M21Rik, 2610005L07Rik, 3300002I08Rik, A3galt2, Abhd15, Abhd6, Acadl, Adam1b, Adprm, Ahi1, AI606181, AI987944, Aldh3b3, Alpk3, Amer1, Ampd1, Angptl4, Ap5m1, Arl14epl, Atg12, Atp11c, Atp8a1, AU041133, Avl9, Bbs4,
Bclaf3, Bltp1, Brd10, Brwd3, Carmil2, Ccdc126, Ccdc127, Ccdc170, Ccdc93, Cct6b, Cd79b, Cdadc1, Cdc5l, Cdc6, Cdk12, Cep192, Cep78, Cln5, Cmc2, Cog6, Coq3, Cpt1a, Creg1, Crxos, Cspp1,
Ctr9, Cyp17a1, Dcp2, Dema1, Dennd6a, Dnai7, Dnajb1, Dnajb13, Donson, Dpy19l4, Drc5, Edrf1, Eml5, Ephx3, Eqtn, Ero1b, Fam161b, Fancm, Fbxo33, Fbxo45, Fbxo8, Fer1l4, Fkbp3, Garin5b, Gbp6,
Gdf9, Glcci1, Gm10110, Gm14326, Gm14387, Gm14391, Gm14411, Gm14421, Gm16125, Gm21874, Gm2810, Gm29394, Gm3055, Gm3336, Gm42715, Gm43058, Gm43064, Gm5493, Gm6548, Gm8173, Gm8707, Gnpda2, Golm2, Gspt2, Gucy2c,
Gxylt1, Habp4, Hagh, Helq, Hexim1, Hkdc1, Hmgb2, Hormad2, Hsdl2, Hsf2, Hycc2, Il12rb2, Ints13, Itgae, Itgax, Jhy, Kdm1b, Kif3a, Klf11, Klhl12, Klhl28, Klhl30, L3mbtl1, Lcor, Lin54,
Lrp11, Lrrc57, Lvrn, Macrod2, Man1a2, Map3k19, Mb, Mblac2, Mc5r, Mfap1a, Mipep, Mipol1, Mroh6, Mt2, Mterf1a, Mybl1, Mycbp2, Myh11, Myo7b, N4bp2l1, Ncoa7, Neb, Nemp1, Nfatc2ip, Nr5a1,
Nxt2, Oga, Ormdl2, Otulinl, Pag1, Pate2, Pcf11, Pde4c, Pdk4, Pdxk-ps, Phc3, Phip, Pklr, Pnma2, Polg2, Poln, Ppm1d, Ppp6r3, Prmt9, Ptpn4, Qrich2, Rbbp6, Rbm4b, Rmnd5a, Rnpc3,
Ro60, RP23-317B21.2, Rpain, Rps12-ps9, Rrm2b, Rtbdn, Sack1d, Scn4a, Serpinc1, Shcbp1l, Slc16a12, Slc23a3, Slc25a40, Slc6a20a, Slc6a20b, Slc6a21, Smyd1, Snupn, Snx14, Snx2, Sos1, Sp4, Spc25, Spin2c, Sptbn5,
Srms, Srp9, Stab2, Stpg3, Taf1, Taf12, Taf2, Taf5, Tars3, Tdp2, Tent4b, Tesmin, Tgm4, Tgm6, Tmem18, Tmem184c, Tmx4, Top6bl, Trim12a, Trim17, Trim23, Trim59, Trpv3, Tsen2, Ttll5,
Tut7, Ubr3, Ubxn2b, Uimc1, Upf3b, Usp45, Wdr76, Ythdc2, Zbtb41, Zcchc7, Zfp119a, Zfp287, Zfp329, Zfp454, Zfp758, Zfp763, Zfp81, Zfp866, Zfp871, Zfp943, Zfp952, Zfp955a, Zfp963, Zfp973

Down-regulated or lower (250):
Actb, Adamts14, Adamts16, Adgre5, Ahnak2, Aldh1a2, Ank3, Aqp1, Arhgef33, Atp6v1b1, Axl, Baiap2l2, Bmp3, Cavin3, Ccdc120, Ccdc9b, Ccn5, Ccnd1, Cd180, Cd82, Cd93, Cda, Cdc42ep1, Cdc42ep5, Cdh3,
Cdkl1, Celf4, Chadl, Chd3, Chrna10, Chst1, Prn, Cipc, Ckap4, Cldn22, Cldn6, Clic1, Cmklr1, Cnn2, Col11a1, Col3a1, Col4a6, Col6a3, Col8a1, Col9a2, Cpne7, Cracdl, Cspg4, Cthrc1, Cubn,
Cxcl16, Cyp4f39, D7Ertd443e, Dagla, Dgat2, Dgki, Cit, Dlg4, Dlk2, Dok7, Dpysl3, E130114P18Rik, Emid1, Emp3, Epn3, Eps8l2, Espnl, Etl4, Etv4, Fabp7, Farsa, Fdps, Flna, Fn1, Fndc3b,
Foxj1, Foxo6, Frmd4b, Frmpd1, Fxyd3, Gfi1, Gli1, Gm11343, Gm19653, Gm1979, Gm266, Gm30191, Gm4131, Gm7452, Gm904, Gm9195, Gpr152, Gpr83, Gpx1, Gramd4, Gria3, Grid2ip, Grik1, Gtf2ird1, Htra3,
Igfbp6, Il10rb, Il17d, Insc, Irf2bpl, Kcna10, Kcnq4, Kirrel3, Klhdc7b, Krt19, Lhfpl5, Lhfpl7, Lhx3, Lmcd1, Lpar1, Lrp8, Lrrc10b, Lrrk1, Lrrtm1, Lrtm2, Lsp1, Lsr, Ltbp4, Ly6c1, Mcf2l,
Meis3, Meox1, Mest, Mfng, Mfsd2a, Misp, Mmp24, Mmp28, Mmrn1, Mob3b, Mrgprf, Mrps28, Msln, Mthfr, Mtmr11, Musk, Myadm, Myb, Necab2, Nedd4l, Nrp2, Ntng2, Olfml3, Otud3, Pacsin1,
Pak6, Palm3, Parp3, Pcolce2, Pcsk2, Pde1b, Pde4a, Pde4d, Pdgfb, Pdlim4, Pdzd7, Pdzph1, Pkig, Pkp3, Plau, Plekha7, Plin4, Pln, Plp2, Plppr5, Ccn3, Plxnb1, Plxnb3, Postn, Ppfibp2,
Ppp1r14b, Ppp1r27, Prex1, Prrt1, Prrx2, Pgf, Pthlh, Pwwp2b, Tns1, Rab15, Rarg, Rasd2, Rassf10, Rem1, Rgs6, Rtn1, S100a4, Saxo4, Scara5, Sdc3, Sema6b, Serpina3n, Serpinb1a, Sh3rf2, Shc4,
Shroom3, Slc29a1, Slc2a9, Slc45a3, Slc4a8, Slc7a7, Slco3a1, Slitrk3, Slitrk5, Slpi, Sorcs2, Spata13, Srebf2, Srpk3, St6galnac2, Sting1, Stra6, Strc, Sumo3, Synj2, Synpo, Tacc2, Tafa3, Tent5b, Tgfb1i1,
Tgm2, Tjp2, Tlcd3b, Tmem200a, Tmem238, Tmem40, Tmprss5, Tnxb, Tram2, Tril, Trip6, Trpv4, Tunar, Uaca, Ubtd1, Unc13c, Vasp, Vim, Vstm2a, Wfikkn2, Wnt7b, Zeb2, Zfp474, Zfp503, Zfp827
